# CPC012 ASC 24H-BRD-K83355732-10.0

Organism: Homo sapiens
Source: Enrichr library LINCS L1000 Chem Pert
Set type: genes differentially expressed after treatment with a drug or compound
Resource: https://clue.io/

Up-regulated or higher (30):
ADGRG1, AKIRIN2-AS1, AKR1A1, ARHGAP19, B9D1, BRD3OS, CNDP2, CSNK1A1, CTNNAL1, DTNA, EIF2B3, GABRA6, GAPDH, HAVCR1, HNRNPH2, IMPG1, ITGBL1, ITIH4, LIG3, LPAR2, MARS1, MVB12B, NPTN, OR7E47P, PATJ,
PCMT1, PLCE1, RBPMS, ST6GALNAC2, YME1L1

Down-regulated or lower (29):
ADRB3, EYA2, CD33, CDH2, CPNE3, DLEC1, CXCL9, ATP2B2, AMMECR1, FKBP1A, ESRRA, BHMT2, CAPZB, CYP2A6, MISP, CRIM1, CHRNG, IGFBP1, AFF1, PYGL, MTCL1, ATP9A, RECK, AGL, RAB27A,
EHMT1, COLGALT2, FASTKD2, CORO1A
